Set: roxarsone-2950
Species: Homo sapiens
Database: Harmonizome dataset CMAP Signatures of Differentially Expressed Genes for Small Molecules
Set type: small molecule perturbation
Association: gene-small molecule associations by differential expression of gene following small molecule perturbation
Measurement: gene expression by microarray

Increased expression (100):
- ABCD1 (ATP binding cassette subfamily D member 1)
- ACTN2 (actinin alpha 2)
- ACVR1B (activin A receptor type 1B)
- ADCY2 (adenylate cyclase 2)
- ALDH1B1 (aldehyde dehydrogenase 1 family member B1)
- ALDH2 (aldehyde dehydrogenase 2 family member)
- ALDH4A1 (aldehyde dehydrogenase 4 family member A1)
- ATG10 (autophagy related 10)
- ATXN2L (ataxin 2 like)
- C11orf68 (chromosome 11 open reading frame 68)
- CA6 (carbonic anhydrase 6)
- CAV1 (caveolin 1)
- CDC25C (cell division cycle 25C)
- CFTR (CF transmembrane conductance regulator)
- CHST8 (carbohydrate sulfotransferase 8)
- COL1A1 (collagen type I alpha 1 chain)
- COPZ2 (coat protein complex I subunit zeta 2)
- CTSF (cathepsin F)
- DAGLA (diacylglycerol lipase alpha)
- DDR1-DT (DDR1 divergent transcript)
- DIO2 (iodothyronine deiodinase 2)
- DLG5 (discs large MAGUK scaffold protein 5)
- DZIP3 (DAZ interacting zinc finger protein 3)
- EXTL3 (exostosin like glycosyltransferase 3)
- F2RL2 (coagulation factor II thrombin receptor like 2)
- FAM120C (family with sequence similarity 120 member C)
- FBXL18 (F-box and leucine rich repeat protein 18)
- FOLH1 (folate hydrolase 1)
- FOXD1 (forkhead box D1)
- GABRD (gamma-aminobutyric acid type A receptor subunit delta)
- GCH1 (GTP cyclohydrolase 1)
- GMPR (guanosine monophosphate reductase)
- GPATCH2L (G-patch domain containing 2 like)
- HAB1
- HCFC1R1 (host cell factor C1 regulator 1)
- HNMT (histamine N-methyltransferase)
- HOMER3 (homer scaffold protein 3)
- HPGD (15-hydroxyprostaglandin dehydrogenase)
- HSPG2 (heparan sulfate proteoglycan 2)
- HYAL2 (hyaluronidase 2)
- IHH (Indian hedgehog signaling molecule)
- JAK3 (Janus kinase 3)
- JAM3 (junctional adhesion molecule 3)
- KPLCE (KPRP N-terminal and LCE C-terminal like protein)
- LEF1 (lymphoid enhancer binding factor 1)
- LINC03124 (long independently transcribed non-coding RNA 3124)
- LSM4 (LSM4 homolog, U6 small nuclear RNA and mRNA degradation associated)
- LTBP1 (latent transforming growth factor beta binding protein 1)
- MAGI1 (membrane associated guanylate kinase, WW and PDZ domain containing 1)
- MAP3K1 (mitogen-activated protein kinase kinase kinase 1)
- MBD2 (methyl-CpG binding domain protein 2)
- MCCC2 (methylcrotonyl-CoA carboxylase subunit 2)
- MED25 (mediator complex subunit 25)
- MEFV (MEFV innate immunity regulator, pyrin)
- MLPH (melanophilin)
- MSRB2 (methionine sulfoxide reductase B2)
- NCR2 (natural cytotoxicity triggering receptor 2)
- NFKBIB (NFKB inhibitor beta)
- NFRKB (nuclear factor related to kappaB binding protein)
- NPRL3 (NPR3 like, GATOR1 complex subunit)
- PCGF2 (polycomb group ring finger 2)
- PDE4DIP (phosphodiesterase 4D interacting protein)
- PDLIM2 (PDZ and LIM domain 2)
- PDZK1IP1 (PDZK1 interacting protein 1)
- PEX10 (peroxisomal biogenesis factor 10)
- PEX6 (peroxisomal biogenesis factor 6)
- PLXNA1 (plexin A1)
- POM121L2 (POM121 transmembrane nucleoporin like 2)
- PRKCE (protein kinase C epsilon)
- RAB6B (RAB6B, member RAS oncogene family)
- RASA3 (RAS p21 protein activator 3)
- RASGRP2 (RAS guanyl releasing protein 2)
- RHBDF2 (rhomboid 5 homolog 2)
- RPS6KA4 (ribosomal protein S6 kinase A4)
- RUFY3 (RUN and FYVE domain containing 3)
- SERPINB13 (serpin family B member 13)
- SIGLEC7 (sialic acid binding Ig like lectin 7)
- SLC13A3 (solute carrier family 13 member 3)
- SNAPC5 (small nuclear RNA activating complex polypeptide 5)
- SOX12 (SRY-box transcription factor 12)
- SPTAN1 (spectrin alpha, non-erythrocytic 1)
- ST3GAL4 (ST3 beta-galactoside alpha-2,3-sialyltransferase 4)
- ST6GAL1 (ST6 beta-galactoside alpha-2,6-sialyltransferase 1)
- SUZ12P1 (SUZ12 pseudogene 1)
- SYT12 (synaptotagmin 12)
- TBXA2R (thromboxane A2 receptor)
- TFAP4 (transcription factor AP-4)
- TFR2 (transferrin receptor 2)
- THBS3 (thrombospondin 3)
- TJP1 (tight junction protein 1)
- TM2D1 (TM2 domain containing 1)
- TMCC1 (transmembrane and coiled-coil domain family 1)
- TMEM212 (transmembrane protein 212)
- TNC (tenascin C)
- TRPS1 (transcriptional repressor GATA binding 1)
- WWC1 (WW and C2 domain containing 1)
- WWP2 (WW domain containing E3 ubiquitin protein ligase 2)
- ZBTB22 (zinc finger and BTB domain containing 22)
- ZFP36L2 (ZFP36 like 2 zinc finger CCCH-type)
- ZNF43 (zinc finger protein 43)

Decreased expression (97):
- NECAP2 (NECAP endocytosis associated 2)
- GNA12 (G protein subunit alpha 12)
- SP1 (Sp1 transcription factor)
- INPP5E (inositol polyphosphate-5-phosphatase E)
- MX1 (MX dynamin like GTPase 1)
- LAMP5 (lysosome associated membrane protein 5)
- FKBPL (FKBP prolyl isomerase like)
- SASH3 (SAM and SH3 domain containing 3)
- XKR8 (XK related 8)
- CYBRD1 (cytochrome b reductase 1)
- BAK1 (BCL2 antagonist/killer 1)
- MGAT4A (alpha-1,3-mannosyl-glycoprotein 4-beta-N-acetylglucosaminyltransferase A)
- SLC38A6 (solute carrier family 38 member 6)
- GNG7 (G protein subunit gamma 7)
- PEX26 (peroxisomal biogenesis factor 26)
- H4C4 (H4 clustered histone 4)
- ZNF675 (zinc finger protein 675)
- AP4M1 (adaptor related protein complex 4 subunit mu 1)
- SUSD6 (sushi domain containing 6)
- S1PR4 (sphingosine-1-phosphate receptor 4)
- KCNA3 (potassium voltage-gated channel subfamily A member 3)
- LDAF1 (lipid droplet assembly factor 1)
- GSTM2 (glutathione S-transferase mu 2)
- ZNF232 (zinc finger protein 232)
- HCAR3 (hydroxycarboxylic acid receptor 3)
- ZHX2 (zinc fingers and homeoboxes 2)
- MAP3K2 (mitogen-activated protein kinase kinase kinase 2)
- PLCB4 (phospholipase C beta 4)
- CYSLTR1 (cysteinyl leukotriene receptor 1)
- FMO4 (flavin containing dimethylaniline monoxygenase 4)
- KANSL1L (KAT8 regulatory NSL complex subunit 1 like)
- ZNF175 (zinc finger protein 175)
- ZNF701 (zinc finger protein 701)
- ATG16L1 (autophagy related 16 like 1)
- PIAS3 (protein inhibitor of activated STAT 3)
- POMT1 (protein O-mannosyltransferase 1)
- QSER1 (glutamine and serine rich 1)
- FZD2 (frizzled class receptor 2)
- RPUSD2 (RNA pseudouridine synthase domain containing 2)
- FHIT (fragile histidine triad diadenosine triphosphatase)
- AGBL5 (AGBL carboxypeptidase 5)
- ARMC6 (armadillo repeat containing 6)
- AMIGO2 (adhesion molecule with Ig like domain 2)
- IMPDH1 (inosine monophosphate dehydrogenase 1)
- TCEA2 (transcription elongation factor A2)
- TESK2 (testis associated actin remodelling kinase 2)
- PAFAH1B2 (platelet activating factor acetylhydrolase 1b catalytic subunit 2)
- ZNF480 (zinc finger protein 480)
- STX17 (syntaxin 17)
- PRKAB2 (protein kinase AMP-activated non-catalytic subunit beta 2)
- ITGB7 (integrin subunit beta 7)
- POMZP3 (POM121 and ZP3 fusion)
- DPM2 (dolichyl-phosphate mannosyltransferase subunit 2, regulatory)
- SERPINE2 (serpin family E member 2)
- CD82 (CD82 molecule)
- KCTD20 (potassium channel tetramerization domain containing 20)
- DRAP1 (DR1 associated protein 1)
- PECR (peroxisomal trans-2-enoyl-CoA reductase)
- SNX16 (sorting nexin 16)
- POR (cytochrome p450 oxidoreductase)
- DHRS3 (dehydrogenase/reductase 3)
- IRF9 (interferon regulatory factor 9)
- SCAMP4 (secretory carrier membrane protein 4)
- RCN1 (reticulocalbin 1)
- P2RX1 (purinergic receptor P2X 1)
- CNPY3 (canopy FGF signaling regulator 3)
- HRH1 (histamine receptor H1)
- SGTA (small glutamine rich tetratricopeptide repeat co-chaperone alpha)
- DDB2 (damage specific DNA binding protein 2)
- TRAPPC2L (trafficking protein particle complex subunit 2L)
- TRMU (tRNA mitochondrial 2-thiouridylase)
- CD9 (CD9 molecule)
- MAP1S (microtubule associated protein 1S)
- HCFC2 (host cell factor C2)
- STX5 (syntaxin 5)
- HIRA (histone cell cycle regulator)
- ANKRD13C-DT (ANKRD13C divergent transcript)
- ZNF37BP (zinc finger protein 37B, pseudogene)
- ZNF282 (zinc finger protein 282)
- ZFP30 (ZFP30 zinc finger protein)
- ITGA2 (integrin subunit alpha 2)
- TSPYL2 (TSPY like 2)
- JUNB (JunB proto-oncogene, AP-1 transcription factor subunit)
- TGFBRAP1 (transforming growth factor beta receptor associated protein 1)
- ADAM23 (ADAM metallopeptidase domain 23)
- PSKH1 (protein serine kinase H1)
- AGO1 (argonaute RISC component 1)
- CRIP1 (cysteine rich protein 1)
- NT5E (5'-nucleotidase ecto)
- WDR13 (WD repeat domain 13)
- ACTR8 (actin related protein 8)
- USB1 (U6 snRNA biogenesis phosphodiesterase 1)
- TINF2 (TERF1 interacting nuclear factor 2)
- P2RX7 (purinergic receptor P2X 7)
- SP140L (SP140 like nuclear body protein)
- AIM2 (absent in melanoma 2)
- CDADC1 (cytidine and dCMP deaminase domain containing 1)
